LJP008 A549 24H-decitabine-3.33
Homo sapiens, Enrichr library LINCS L1000 Chem Pert

Set type: genes differentially expressed after treatment with a drug or compound
Resource: https://clue.io/

Up-regulated or higher (6):
ACTA2, ATF5, CDKN1A, CTTN, MREG, THBS1

Down-regulated or lower (10):
- ALOX5AP (arachidonate 5-lipoxygenase activating protein)
- DAPK1 (death associated protein kinase 1)
- GALNT7 (polypeptide N-acetylgalactosaminyltransferase 7)
- IMPA2 (inositol monophosphatase 2)
- PTCH1 (patched 1)
- RETREG1 (reticulophagy regulator 1)
- SOD2 (superoxide dismutase 2)
- TCN1 (transcobalamin 1)
- TFPI (tissue factor pathway inhibitor)
- TNFSF10 (TNF superfamily member 10)
